Organism: Homo sapiens
Source: Enrichr library LINCS L1000 Chem Pert Consensus Sigs
Set type: genes differentially expressed after treatment with a drug or compound
Resource: https://maayanlab.cloud/sigcom-lincs/#/Download

Up-regulated or higher (245):
IFIT1, MAOA, TESC, EIF1AX, IL17RB, LYZ, IFI44L, CCR5, PDGFRA, SPON2, KCNE4, TSPAN1, SPINT2, RELB, CPE, TSPAN8, FAXDC2, SASH3, PAEP, FAIM2, CLEC2B, CDC45, CD8A, RGS1, TMEM106C,
HERC5, LGALS1, TFPI2, R3HDM4, SPRY4, PECR, RCAN2, FAR2, DFFB, CLEC1B, SMURF2, SFTPA2, ITGAE, SPRY2, WFDC1, COPZ1, NDE1, PRF1, COL9A3, PLSCR1, MSMB, DLK1, SPRY1, CLDN4, SGPP1,
PXDC1, AKR7A3, GSS, TEX30, CEMIP, GALNT6, SSBP2, ANKRD49, PAMR1, TRAPPC3, RHOC, CD7, ABI1, RGS10, PCP4, ADAMTS1, ISG15, CEACAM6, TMEM176A, OAT, CSE1L, S100A10, PENK, KLK2, MOXD1,
KCTD12, PCTP, PAGE4, P2RX5, CPB1, FEZ1, TFPI, PTPRN2, MYO1F, MXRA7, TAGLN2, GLS2, TNFRSF11B, SPATS2L, PRKACB, IL2RB, COLEC12, RAB20, COPS4, GOT1, FAM131A, DNAJC12, CDC42EP3, IRF9, PDIA3,
GALNT3, CD2, ATP8A1, KLK3, GSE1, DHRS2, CDH1, TM9SF3, CD3D, CLIC1, MX1, COL6A3, ZSCAN18, SNAP23, MMP9, TFF1, SOX9, KDELR3, CANT1, GLO1, GYPC, HMGN4, ZNF274, CAMTA1, ZNF239,
TMOD1, GUCY1B1, CD52, BIN2, PCLAF, PDGFC, GNG11, SDC4, KCNJ16, RCBTB2, MANSC1, USP13, RASGRP1, TACSTD2, DYNLT1, VNN1, HERC6, IFI44, PITPNC1, AGR2, HOPX, PSD3, QTGAL, AZGP1, CCN1,
NMRK1, CPVL, SLA, RAMP1, CCL19, ARG2, NPL, TOM1L1, SYNGR2, NOL3, MICAL2, IL6ST, INSIG1, TXNDC9, ABL1, PPP3CA, TRH, SLC12A7, DDAH1, HMGB2, IL13RA2, GUCY1A1, EVI2A, RAD23B, PIK3CA,
SCRG1, RBM47, DCLRE1C, IFT20, GNA14, TMEM100, CTSK, PHYH, FHL1, ICA1, COL2A1, NMNAT2, ATP9A, LPAR6, CLDN3, GINS2, NUSAP1, SFXN3, IFT25, CD46, NUP85, IL2RG, SIRT3, PSMB8, NIPSNAP2,
CEP57, SLC1A1, ABHD11, COL1A2, GZMA, WIPF1, STEAP1, NPRL2, FILIP1L, ARHGAP6, CXCL13, MTRR, DYNLRB1, TCIM, TRAF4, SERPINB6, KRT19, IFITM1, RALY, PLGRKT, WLS, SLC17A9, LGALS4, BARD1, NCAPD3,
MLF1, INPP5F, ETV1, ROBO1, STK10, TM4SF1, ACAT2, CKLF, TDO2, EPCAM, RLN1, ZNF32, CENPU, SDC2, LCP2, CYP3A5, OAS1, SPINK4, NDNF, ALDH3A2

Down-regulated or lower (247):
S100A9 UCP2 PLAGL1 CLCA4 FCER1A JCHAIN ETS2 CRABP1 HSPH1 S100A12 S100A7 KIF14 SIRPA KRT81 DNAJB4 RNASE3 EPHB2 RRAD COL14A1 CLCA2 GSDME OPN3 SERPINB3 ACLY COL4A5
PIM1 IL18 DTX4 POLR2I ZMYM2 RBBP5 KYNU TNFSF10 KRT17 USP7 CDKN1C MT1G SERPINB9 CX3CR1 GPI DPP8 ALCAM FGB ADH1B ARHGAP32 KLK10 FMO2 ENO2 TOMM22 EREG
FADS1 CTSG KRT13 AZU1 RAPGEF2 SLC16A1 EIF2S3 ASPN MET TNFAIP2 MAGEA6 LRRC17 NUP58 SLC30A1 VTCN1 MDN1 NETO2 ACKR3 KLK11 STIP1 MT1X MT1H SELENOP CRIP2 COL8A1
AQP3 MS4A3 SLIT2 PSCA HPS5 GPD1L TNS3 HOXB7 RHCG C3 CAV1 ANOS1 MPO MSX1 LY6D CRK AK4 DEFB1 PUF60 EDNRB KRT6B CLDN1 FGF9 TCN1 FABP4
EIF1AY SPTBN1 CA2 ELF5 CLIC5 KRT23 WDR26 IVNS1ABP MAN2A1 OXA1L RREB1 VSIG4 LEFTY1 KRT6A GNAI1 PSMD6 GSN COPS7A NDRG2 IL36G RBP1 HSPA1A CAV2 LAMP1 RBM34
EPPK1 FTH1 GOLGA4 CFD HOXB2 PODXL SERPINB2 KANK1 HLX SCRIB HEATR1 BTG1 EPHX1 PI3 ABCA8 CPA3 SCPEP1 DST HIPK1 STOM NPIPB3 MALL MRPS16 SSR3 RGS5
APOD PDCD6IP INSR RNASE2 RRAGD MITF KLF5 SCGB1D2 NEO1 RNF167 TNFRSF17 SERPING1 NSG1 CST6 PCDH8 KRT5 AHNAK TAGLN GAS1 LRIG1 KRT16 VWF FASTKD5 SPRR1B MAGEA3
KLK7 TACC1 DUSP7 TSC22D2 GPAA1 MS4A4A SLC75A1 MFAP5 ALDH1A1 GAB2 CSTA PCSK5 DYNC1H1 KLK8 IGF1 SERPINB4 SOX10 HBB CRCT1 PPL GABRP PALMD VTN GNA11 SLC9A6
SFRP1 FMO3 GPRC5B LAPTM4B EIF5 PRG2 CTSV ADIPOQ CASP2 EIF5A WDR7 MYH10 CDC20 CHI3L1 SCGB2A1 AFF1 UBQLN2 CANX DYRK1A COL4A6 ACTB SQLE ELANE CD36 KRT14
RARRES1 SLPI EGR1 MFGE8 FOXO1 RGCC CCN5 PABPC4 DNAJA3 SOX17 BAZ1A CLC PDGFD CRYAB KDM5D TCF7L2 PRTN3 FNDC3B ASPH HOXB6 S100A8 PFKFB3

Gene set: Etidronic-Acid
